CPC003 HA1E 24H-clocortolone pivalate-10.0
Homo sapiens, Enrichr library LINCS L1000 Chem Pert

Set type: genes differentially expressed after treatment with a drug or compound
Resource: https://clue.io/

Up-regulated or higher (48):
- ACTL7A (actin like 7A)
- ADH5 (alcohol dehydrogenase 5 (class III), chi polypeptide)
- ADRA2A (adrenoceptor alpha 2A)
- ADRA2B (adrenoceptor alpha 2B)
- AGPAT2 (1-acylglycerol-3-phosphate O-acyltransferase 2)
- AKR1B1 (aldo-keto reductase family 1 member B)
- ALG12 (ALG12 alpha-1,6-mannosyltransferase)
- ALX3 (ALX homeobox 3)
- AMHR2 (anti-Mullerian hormone receptor type 2)
- ANK2 (ankyrin 2)
- AOX1 (aldehyde oxidase 1)
- APBA1 (amyloid beta precursor protein binding family A member 1)
- APEH (acylaminoacyl-peptide hydrolase)
- ATP2B1 (ATPase plasma membrane Ca2+ transporting 1)
- ATP6V1E1 (ATPase H+ transporting V1 subunit E1)
- AURKA (aurora kinase A)
- BAHCC1 (BAH domain and coiled-coil containing 1)
- BBIP1 (BBSome interacting protein 1)
- BTBD2 (BTB domain containing 2)
- CAPN1 (calpain 1)
- CD93 (CD93 molecule)
- CDK10 (cyclin dependent kinase 10)
- CEP57 (centrosomal protein 57)
- CHRNG (cholinergic receptor nicotinic gamma subunit)
- DDR1 (discoidin domain receptor tyrosine kinase 1)
- DR1 (down-regulator of transcription 1)
- DUSP11 (dual specificity phosphatase 11)
- DYRK1B (dual specificity tyrosine phosphorylation regulated kinase 1B)
- ERBB3 (erb-b2 receptor tyrosine kinase 3)
- FAM149B1 (family with sequence similarity 149 member B1)
- GABRR2 (gamma-aminobutyric acid type A receptor subunit rho2)
- GATA3 (GATA binding protein 3)
- GPR22 (G protein-coupled receptor 22)
- HEMK1 (HemK methyltransferase 1, mitochondrial release factors N(5)-glutamine)
- HTR5A (5-hydroxytryptamine receptor 5A)
- IFNAR1 (interferon alpha and beta receptor subunit 1)
- IL15 (interleukin 15)
- INPP5D (inositol polyphosphate-5-phosphatase D)
- KDM4C (lysine demethylase 4C)
- MROH9 (maestro heat like repeat family member 9)
- NIPSNAP2 (nipsnap homolog 2)
- NPM1 (nucleophosmin 1)
- PLCE1 (phospholipase C epsilon 1)
- PPP1CA (protein phosphatase 1 catalytic subunit alpha)
- PRKG1 (protein kinase cGMP-dependent 1)
- SLC5A6 (solute carrier family 5 member 6)
- TRIM13 (tripartite motif containing 13)
- URI1 (URI1 prefoldin like chaperone)

Down-regulated or lower (59):
ABCA6, AKT1, ANK1, AP3S2, ARHGAP28, ATP6V1C1, BBX, BMP3, BNC2, BRD3OS, BTN2A2, C6orf62, CA12, CALCOCO1, CALU, CCDC25, CD7, CDK5RAP3, CDKL3, CDKN2D, CEP135, CHRDL1, CLEC16A, CLPS, CLPTM1,
CROCC, CUL9, DGLUCY, DNPH1, DPY19L2P2, GJB4, GTF2E2, HBB, IGHM, IL22RA1, IL27RA, ITGA2, KLHL9, KNOP1, LIG3, MAPKAPK2, MARS1, NET1, NFIB, NOTCH1, NPR2, NR3C1, NRF1, NUS1P3, PPP1R14B,
PRKCI, PTPRF, RASA1, RECK, SMC4, TCF12, TP53BP1, TRMO, VPS51
